CA-17-QL18_1uM
Homo sapiens, Harmonizome dataset NIBR DRUG-seq U2OS MoA Box Gene Expression Profiles

Dose=1uM, (2S)-4-cyclohexyl-2-[[1-[(4-nitrophenyl)methyl]-2-oxo-4,5-dihydro-3H-1-benzazepin-3-yl]amino]butanoic acid, Angiotensin AT2 Antagonists targeting AGTR2 (Novartis, 22878749)

Link: https://pubchem.ncbi.nlm.nih.gov/compound/22878749
Set type: drug perturbation
Association: gene-drug perturbation associations by differential expression of gene following drug perturbation
Measurement: gene expression by RNA-seq

Increased expression (1):
- PCNA (proliferating cell nuclear antigen)

Decreased expression (3):
- CEP104 (centrosomal protein 104)
- ENC1 (ectodermal-neural cortex 1)
- RUNX2 (RUNX family transcription factor 2)
